Compound: streptozocin
Species: Homo sapiens
Database: DSigDB
Evidence: expression signature from Connectivity Map microarrays

Down in HL60 cells (1):
DMP1

Up in HL60 cells (6):
- RBM48 (RNA binding motif protein 48)
- PICALM (phosphatidylinositol binding clathrin assembly protein)
- RFX7 (regulatory factor X7)
- KLHL20 (kelch like family member 20)
- RAB11A (RAB11A, member RAS oncogene family)
- RCBTB1 (RCC1 and BTB domain containing protein 1)
